Organism: Homo sapiens
Source: Enrichr library LINCS L1000 CRISPR KO Consensus Sigs
Set type: genes differentially expressed after knockdown, knockout, mutation or overexpression of the named gene
Resource: https://maayanlab.cloud/sigcom-lincs/#/Download

Up-regulated or higher (242):
ABHD10, ACTL6A, ADPRM, AIDA, ALDOC, ALG5, ANG, ANKRD49, ANOS1, AP1S1, ARL1, ARL3, ARPC3, ARPC5, ASNSD1, ATG5, ATRAID, AURKB, B4GAT1, BCL11A, BEX1, BIRC5, BZW1, CAND1, CAPZB,
CCNA2, CCR5, CD1A, CD1B, CD1C, CD1E, CD2, CD48, CD52, CD99, CDC42, CDCA3, CDCA4, CDK1, CDKN3, CDS1, CEMIP, CETN2, CGRRF1, CIT, CKLF, CLDND1, CLEC4A, COMMD10, COMMD8,
COPS4, COX7B, CPVL, CRYZ, CST3, CTSH, CYP2A6, DAZAP2, DCK, DCTN4, DGUOK, DHRS3, DLGAP5, EML4, EMP2, ENO2, ENPP2, ERH, ESD, ESR1, EXOC5, F2R, FBN1, FCER1A, FCGR2B,
FGL2, FIS1, FPR3, FRZB, FZD6, GAS2, GASK1B, GATC, GEMIN2, GIMAP4, GIMAP5, GINS2, GLO1, GLTP, GNA13, GNG10, GOT2, GSTA4, GSTO1, GSTT1, HACD3, HADH, HAX1, HIKESHI, HIP1,
HOXC6, HPF1, HS3ST1, IFT52, IGFBP2, IL10RB, ITGAE, ITGB3BP, KCTD20, KIF20A, KLHL23, LMAN1, LPAR6, LSM2, LTB, LY6D, LYZ, MAD2L1, MAGT1, MAL, MAP2K6, MDFIC, MECOM, MED6, MMP12,
MRPL42, MRPL48, MRPS16, NAE1, NCAPD3, NFATC3, NIP7, NPM1, NQO1, NR1D2, NREP, NUCKS1, NUDT21, NUP37, OIP5, OLFM1, PBK, PCSK1, PCSK1N, PEX2, PGC, PIGC, PIMREG, PLAC8, PLN,
POLE2, POLE3, POLR2I, PPA2, PPID, PPP2R3C, PRDX2, PRDX4, PRKRA, PRMT1, PSMA3, PSMC3, PSMD10, PTBP3, PTPRN2, RBM3, RBMX, RBP1, RBX1, RCN2, RDX, RGS10, RHOA, RLN1, RMI1,
RNASEH2A, RPA3, RPL26, RPL35, RPRD1A, RSL24D1, RTN1, SCAMP1, SCGB1A1, SCNN1A, SCYL2, SDC2, SDHAF3, SDHD, SEC23A, SELENOF, SELENOP, SELENOW, SERPINB9, SERPINF1, SGPP1, SIVA1, SLAMF7, SLC35A5, SLC39A9,
SLC9D1, SMAD5, SPC25, SRC, SRP72, SRP9, SRSF1, SSR1, SSR2, STIMATE, STMN1, SYT1, TAF9B, TGFBR2, TMED7, TMEM123, TMEM14A, TMEM14B, TMEM168, TMEM204, TMEM230, TMOD3, TMPO, TMSB15A, TPGS2,
TPM4, TPX2, TRAPPC2L, TSPAN31, TSPAN6, TXNDC9, TXNIP, UBE2E3, UBL5, VBP1, WFDC2, YEATS4, YIPF5, YME1L1, ZMYND11, ZNF32, ZNF652

Down-regulated or lower (241):
AGAP1, AGT, AKR1B1, ALDH8A1, AMDHD2, AMIGO2, AMOTL2, ANKRD11, AP3D1, APOD, AREG, ARHGAP17, ARHGAP29, ARHGEF18, ARHGEF2, ARHGEF7, ASS1, ATF3, ATP1B3, BRD4, C3, CA12, CCNG2, CD37, CDKN1A,
CFB, CHAC1, CLCN7, CLIC3, CNOT4, COCH, CPSF1, CRISP3, CRISPLD2, CRYAB, CSRP2, CTSA, CTSD, CX3CR1, DEPTOR, DGKZ, DNAJA3, DNAJB2, DNAJC2, DSP, DUSP5, ECM1, EFHD1, EIF3A, ELF4,
ENPEP, ESF1, FAM117A, FARP1, FAT1, FBLN2, FHL2, FNDC3B, FOXJ3, FTH1, G0S2, GADD45A, GAREM1, GEM, GGT1, GJA1, GNA11, GNAS, GNG11, GOLGA8A, GOLGA8H, GPNMB, GPRC5B, GRINA, GRN,
GSDME, GSK3B, GUSB, HGF, HIP1R, HK2, HMGN3, HMOX1, HSF1, HSPA1A, HSPA2, HSPA6, HSPB8, HTRA1, IER5, IFI6, IGF1R, IGF2R, IGSF3, IL6, INHBB, INPP4B, IRF7, IRS2, ITGA3,
ITGB4, JCHAIN, JMJD6, KANK1, KCNJ16, KRT14, KRT15, KRT17, KRT18, KRT23, KRT7, KRT8, LAMA5, LAMB1, LAMP1, LCN2, LGALS3BP, LTBP3, LTF, LYN, MAGEA12, MAGEA3, MAGEA6, MAP7, MET,
MFAP3L, MGLL, MGRN1, MICAL1, MID1, MINK1, MITF, MLLT3, MT1G, MT1M, MT1X, MTCL1, MVP, MYB, MYC, NACC2, NDUFV1, NID2, NOTCH2NLA, NPAS2, NPIPA1, NPY1R, NRCAM, OXTR, PABPC4,
PAEP, PARP12, PCDH9, PDGFA, PERP, PFKFB3, PFKP, PIEZO1, PILRB, PLAAT3, PLAAT4, PLIN2, PLK2, PLXNB2, PLXND1, PMP22, PNISR, PNN, POU2AF1, PPFIA1, PRAME, PROM1, PRSS23, PTK2B, PTX3,
PXDC1, PXN, RAB29, RABEP2, RBM47, RGS16, RND3, RPS4Y1, RRAGA, RRAGC, RRAGD, RRP12, SAFB2, SCGB1D2, SCGB2A1, SCGB2A2, SCPEP1, SEC14L1, SEMA5A, SERPINB2, SFN, SGK1, SIK1, SLC24A3, SLC38A1,
SLC39A14, SLC3A2, SLC7A5, SLC7A7, SMAD7, SMARCA2, SMURF2, SOX9, SPATA20, SPOCK1, STC2, STK26, STX16, STXBP2, SUPV3L1, SWAP70, SYNM, TAP1, TAPBP, TCIRG1, TENT5A, TFPI2, TIPARP, TNFRSF10B, TPM1,
TPP1, TPP2, TPSAB1, TPSB2, TRIP6, TSC22D2, TUBA4A, TUFT1, TYMS, UBR4, UCP2, UGT2B28, VCL, VEGFC, YBX3, ZNF580

Set: IL7R
